Organism: Rattus norvegicus
Source: Enrichr library TG GATES 2020
Set type: genes differentially expressed in rat or human cells and tissues after a compound
Resource: https://toxico.nibiohn.go.jp/english/

Genes (1231):
Abca8 Abcb1a Abcc2 Abcc6 Abcc8 Abcc9 Abcg2 Abcg5 Abcg8 Abhd2 Abi3bp Ablim1 Ablim3 Abracl Abtb1 Abtb3 Acaca Acat2 Acer2 Ackr3 Acly Acox3 Acp5 Acsf2 Actr2-ps1
Acvr2a Adam10 Adam15 Adamtsl4 Adck5 Add3 Adgrv1 Adipor2 Adk Adra1b Aebp2 Aff4 Afg3l2 Afmid Agl Agmo Agpat3 Agtpbp1 Agtrap Ak6 Akirin1 Akr1b7 Akr1c3 Akr1c3l1 Akr1d1
Akr1e2 Alas1 Albfm1 Aldh1a1 Aldh1a7 Aldh1b1 Aldh1l1 Aldh5a1 Amacr Ammecr1l Amot Anapc13 Angptl4 Ankef1 Ankh Ankrd13c Ankrd27 Anpep Antxr2 Anxa1 Anxa7 Ap1g1 Ap1s2 Ap3s2 Apaf1
Apcs Aplnr Aplp2 Apoa1 Apoa4 Apoc2 Apom APOO-PS App Aqp7 Arb2a Arhgap24 Arhgap42 Arhgap6 Arhgdia Arl1 Arl6ip1 Arl6ip4 Armcx1 Arnt Arpc1b Arpc3 Arpp19 Arsa Asah1
Asap2 Ascl1 Asns Asph Asrgl1 Atf5 Atg16l2 Atl3 Atosa Atp11a Atp11c Atp1a1 Atp23 Atp2a2 Atp5pf Atp6v0d1 Atp8a1 Atp8b1 Atrn Atrnl1 Atxn1l Atxn7l1 Avpr1a B4galt5 Babam1
Bacc1 Bace1 Bag3 Bche Bcl10 Bet1 Bhlha15 Bhlhe40 Bkgd Bltp1 Blvra Bmf Bmp4 Bmp5 Bmyc Bnip3 Btg2 C10h17orf58 C12h12orf43 C1galt1 C1h11orf24 C2cd2 C2cd5 C2h3orf80 C4bpb
C5h1orf210 C7h8orf33 C8h15orf61 Ca2 Ca3 Cacna1f Cadm1 Cadps2 Calcrl Capn2 Capns1 Cars1 Cask Casp6 Casp8 Cast Cavin3 Cblc Ccdc125 Ccdc134 Ccdc22 Ccdc51 Ccdc62 Ccdc71 Ccdc80
Ccl5 Ccn2 Cd320 Cd63 Cd74 Cd99 Cdc20 Cdc50b Cdh2 Cdip1 Cdk2ap2 Cdk5rap3 Cdkl2 Cdkl4 Cdkn1a Cdkn3 Cdpf1 Cela1 Cenpw Cers6 Ces1c Ces1d Cetn2 CGCT Cgref1
Chchd6 Chlsn Chmp4c Chpf Chpf2 Ciao2b Cidec Cirbp Cited2 Cks1b Clcn5 Clcn6 Cldn10 Clec9a Clic4 Cln3 Clock Clpx Cmc2 Cmtm6 Cmya5 Cndp2 Cnksr3 Cnot9 Cnpl
Coa3 Col14a1 Col1a1 Col1a2 Col3a1 Col6a3 Colec11 Colec12 Cops2 Coq10a Corin Cox17 Cpn1 Cpq Cpt1a Crem Cry1 Crybg2 Cryl1 Csad Csnk1e Csnk1g3 Csrp1 Cst3 Ctps2
Ctr9 Ctsc Cux2 Cxadr Cxcl1 Cxcl12 Cxcl9 Cyba Cyp17a1 Cyp1a2 Cyp2a1 Cyp2a2 Cyp2b3 Cyp2c13 Cyp2c22 Cyp2d4 Cyp2e1 Cyp2j3 Cyp2j4 Cyp2t1 Cyp3a18 Cyp3a2 Cyp3a23-3a1 Cyp3a9 Cyp4f17
Cyp51 Cyth3 Dab1 Dab2 Dap3 Dapk1 Dapk3 Dctn6 Dctpp1 Dcun1d4 Ddc Ddhd1 Ddost Ddx17 Ddx39b Deptor Dhcr7 Dhrs3 Dhx58 Dio1 Dipk2a Dnaaf9 Dnajc19 Dnajc4 Dnase1l3
Dnm1l Dnttip1 Dock10 Dop1b Dph3 Dph6 Dpp4 Dpy19l3 Dpyd Dram1 Drap1 Dtwd1 Dtx3l Dusp5 Dusp6 Dusp7 Dut DYNLT1A Dzip3 Ebag9 Ebna1bp2 Ech1 Echdc1 Ect2 Edem1
Eef1akmt1 Eef1akmt2 Eef1b2 Efr3a Egr1 Ehbp1 Lbp Eif1a Eif2ak4 Eif2b2 Eif3d Eif4ebp3 Eif5b Eif6 Elapor1 Elf1 Elovl2 Elovl5 Elp6 Emc7 Emc9 Eml4 Enc1 Enpp1 Enpp2
Entpd5 Epas1 Epcam Epha3 Ephb6 Eppk1 Eps15 Erg28 Ergic1 Erlec1 Erlin2 Esr1 Esrrg Etfb Ethe1 Etnk1 Exoc5 Exosc10 Exosc5 Ezh1 F13a1 F5 F8 Faap20 Fabp2
Fahd1 Fam117b Fam151b Fam168a Fam168b Fam20b Fam216a Fam3c Fasn Fastk Fbxl17l1 Fbxl5 Fbxo6 Fcgr3a Fdft1 Fdps Fer1l5 Fgfr3 Fggy Fgl1 Fgl2 Fgr Fhip2a Fhit Fhl2
Fkbp11 Fkbp1a Fkbp3 Fkbp5 Flvcr2 Fmo3 Fndc4 Foxa1 Foxa3 Foxh1 Foxn3 Fra10ac1 Fstl1 Fuca1 Fyb1 Fyttd1 Fzr1 Gadd45a Gale Galnt1 Galt Gas5 Gatm Gbe1 Gbgt1
Gckr Gclm Gemin8 Gfra3 Gga2 Ghrl Gid4 Gimap4 Glod4 Glrx2 Gls GM44505 Gnat1 Gne Gng12 Gnl2 Gnptab Gnptg Gns Golgb1 Gpat4 Gpbp1 Gpcpd1 Gphn Gpr146
Gpr155 Gpx1 Grpel2 Grwd1 Gsdmd Gskip Gss Gsta3 Gstm2 Gsta4 Gstm3 Gtf2f1 Guca2b Gucy1a1 Gucy1b1 Gucy1b2 H19 Hacd3 Hadhb Hamp Hao1 Hao2 Hars1 Hbb-b1 Hcfc2 Hcst
Hdac2 Hdc Hdgf Hebp2 Hectd1 Helz2 Hes1 Hgfac Hhex Hmgcl Hmgcr Hmgcs1 Hmgn3 Hmox1 Hmox2 Hnrnpa1 Homer1 Hsd11b2 Hsd17b7 Hsdl2 Hspa4l Htra1 Hycc2 Hyls1 Ica1
Icam2 Icoslg Id1 Idi1 Idnk Ifi30 Ifitm3 Ifrd1 Ift57 IGF1SL2 Igfals Igfbp1 Igfbp2 Igfbp3 IGHM Igll2 Igtp Il1a Il1b Il1rn Il6r Il6st Ildr2 Ilf3 Immp2l
Impdh2 Inhba Inhbb Inhbc Inhbe Inmt Inpp1 Insig2 Insr Ip6k2 Iqgap2 Irak1bp1 Ireb2 Irf2bp2 Irf6 Irs2 Irs3 Isg20 Islr Isyna1 Itgb1 Itih2 Itpka Iyd Jade1
Junb Kalrn Kat2b Kcnj15 Kctd11 Kctd6 Kdm2b Kdr Kiaa0040 Kif16b Kif21a KIS2 Klhdc8a Klhl2 Kng2 Kpna4 Krt18 Krt19 Kynu Lactb2 Lamc2 Lamp2 Laptm4b Large1 Lbhd2
Ldaf1 Leo1 Lgals3 Lgr4 Lhfpl1 Lifr Lima1 Lims2 Lipc LOC100909491 LOC100910424 LOC100910973 LOC100911033 LOC100911038 LOC100912041 LOC100912202 LOC102546784 LOC102549726 LOC102550606 LOC102550824 LOC102554026 LOC102554796 LOC102556249 LOC120093628 LOC684841
Lonp2 Lox Lpl Lrat Lrba Lrp2 Lrrc28 Lrrc42 Lrrc7 Lrrfip1 Lsm3 Lsr Ltn1 Lypla1 Lyst Mab21l3 Macrod1 Mad1l1 Maoa Map3k20 Mapk1ip1 Mapk9 Mapre3 Marcks Masp2
Mblac1 Mbnl1 Mbnl2 Mbp Mcf2l Me1 Me3 Med4 Med9 Metap1d Mettl18 Mettl22 Mfge8 Mfn1 Mgat4b Mgll Mgp Midn Mims2 Mindy2 MINUTE Miox Mlc1 Mmaa Mmachc
Mmgt1 Mmp2 Mogat2 Morc4 Mov10 Mplkip Mreg Mrm2 Mrpl12 Mrpl19 Mrpl2 Mrpl21 Mrpl23 Mrpl24 Mrpl32 Mrpl40 Mrpl45 Mrpl50 Mrpl51 Mrpl58 Mrps12 Mrps15 Mrps18b Mrps21 Mrps22
Mrps26 Mrps27 Mrps30 Mrps9 Mrto4 Msantd3 Msmo1 Msn Mtap Mterf2 Mtfr1 Mthfr Mtmr7 Mttp Mup4l1 MUP8 Mvd Mvk Myadm Mycbp Myl9 Myo1d Naa10 Naa16 Nab2
Nabp1 Nadk Nadk2 Nat8 Ncald Ncapd2 Ncdn Ncoa1 Ncoa4 Ncor1 Ndc1 Ndrg2 Ndufa2 Ndufaf1 Nectin2 Nectin3 Negr1 Nek7 Nek9 Neu2 Nfe2 Nfib Nfkbiz Nherf1 Nim1k
Nisch Nkiras1 Nlk Nop56 Nostrin Nox4 Slc66a1 Npc2 Npdc1 Nploc4 Npw Nr0b2 Nr3c1 Nrep Nrp1 Nsmce1 Nt5dc1 Nt5e Nubp1 Nucleolin Nudt2 Nudt21 Nudt5 Numb Nupr1
Nxt2 Oaz2 Obp3 Ocln Oplah Omd Ormdl3 Osbp Osbpl11 Osbpl3 Osbpl8 Ost4 Otub2 Oxa1l Oxr1 P2ry14 Pabpc4 Paf1 Palm2akap2 Pank3 Paox Papss2 Paqr7 Paqr8 Parp9
Pcdh18 Pck2 Pcolce Pcsk5 Pcsk9 Pctp Pcyox1 Pdcl3 Pde8a Pdia5 Pdk1 Pdk4 Pdlim5 Pds5b Peli2 Pemt Per2 Pes1 Pex14 Pfdn1 Pfkl Pgm1 Pgp Phf6 Phkb
Phtf1 Pik3cb Pim3 Pkp2 Pla1a Plaat5 Plcb1 Plce1 Pld1 Plec Plek2 Plekha1 Plekha6 Plekhb1 Plin3 Plpbp Plpp2 Plpp3 Plpp6 Plscr2 Plxna2 Plxnb1 Pm20d1 Pm20d2 Pmpcb
Pnkd Pnkp Poglut3 Pold4 Polg2 Pop7 Ppat Ppdpf Ppfibp2 Ppia Ppih Ppm1g Ppp1r3b Ppp2r1b Ppp2r2a Ppp2r2d Ppp2r3a Ppp2r5e Prcp Prelid2 Prex1 Prkacb Prkar1a Prkce Prkcz
Proser2 Prpf4b Prtg Prxl2c Psma4 Psmg2 Psmg4 Pstk Ptbp2 Pten Ptgis Ptgr1 Ptgr3 Ptn Ptpa Ptprd Ptprm Ptprs Ptrh1 Puf60 Pum1 Pxdn Qpct Qsox1 Qtrt1
R3hdm2 Rab13 Rab30 Rab32 Rab40b Rab5b Ranbp2 Rasgef1b Rassf3 Rb1 Rbfa RBM12B1 Rbm17 Rbm4b Rbm8a Rbms3 Rbp1 Rbp2 Rc3h1 Rcan1 Rcbtb2 Rchy1 Rdx Reep3 Reep6
Relch Reln Rem2 Retreg2 Rgs3 Rhbdf1 Rhot1 Ribc1 Rig1 Rnase1l2 Rnf11l2 Rnf125 Rnf128 Rnf144a Rnf217 Rock2 Rph3al RPL31-PS25 Rpl7 Rpp21 Rps24 Rad1 Rrbp1 Rsrp1 RT1-Ba
RT1-CE1 RT1-Da RT1-Db1 Rtl6 Rup2 Rwdd3 Rxra S100a10 S100a8 S1pr1 Sall1 Sbk1 Scand1 Scap Scarb1 Scarf1 Scd Scly Scoc Scpep1 Sdc1 Sdc2 Selenoh Selenow Sema4a
Sema6a Serf1 Serpina11 Serpina5 Serpina7 Serpine2 Sez6 Sft2d2 Sfxn5 Sgcb Sgk1 Sh3bgr Sh3glb1 Shank2 Shc1 Shld2 Shmt2 Shtn1 Siah2 Sigirr Sik2 Sin3b Siral2 Skida1 Skil
Slc10a2 Slc13a4 Slc13a5 Rfc1 Mtx1 Slc19a2 Slc1a2 Slc20a1 Slc22a1 Slc22a23 Slc22a25 Slc22a30 Slc22a4 Slc22a8 Slc23a2 Slc25a17 Slc25a23 Slc25a33 Slc25a4 Slc26a1 Slc26a8 Slc27a5 Slc29a1 Slc30a9 Slc31a1 Slc31a2
Slc34a2 Slc35b4 Slc35d2 Slc35e3 Slc35f6 Slc40a1 Slc41a2 Slc43a1 Slc44a1 Slc46a1 Slc49a4 Slc60a2a Slc6a13 Slc6a9 Slc7a7 Slco1a6 Slco1b2 Slco2b1 Slfn5 Sltm Smarca2 Smim1 Smim14 Smoc1 Smpd3
Snrnp40 Snrpd3 Snrpf Snx33 Snx5 Xdh Sord Sowahc Sox4 Spag7 Spag9 Sparc Spart Spata7 Spink1 Spon2 Spring1 Spsb3 Spsb4 Sptbn2 Sqle Sqor Srebf2 Sri Srpx Srsf11
Ssr2 Ssx2ip Stab2 Stac3 Stag2 Stambpl1 Stap2 Stard10 Stat1 Stat3 Stau1 Sub1 Sult1c2a Sult1c3 Sult1e1 Dst Sult2b1 Supt20h Sybu Syne2 Taok1 Tap1 Tars2 Tbc1d14 Tceal1
Tceal9 Tcf12 Tcf21 Tchp Tcirg1 TCPM1 Tead1 Tent5a Tent5c Tfam Tff3 Tfpi Tfr2 Tgfbr1 Thoc5 Thop1 Thrb Thrsp Timcc Tle2 Tle3 Tm7sf2 Tmbim7 Tmcc2 Tmed3
Tmed5 Tmem106b Tmem147 Tmem14a Tmem150c Tmem177 Tmem258 Tmem64 Tmem9b Tmt1b Tnfaip2 Tnfrsf9 Tns2 Tom1l2 Tomm6 Tp53rkb Tpi1 Tpm2 Tpm3 Tpmt Tppp Traf3ip2 Trafd1 Trappc1 Trappc6b
Trappc9 Trim2 Trim23 Trim24 Trim26 TRIM34B Trim36 Trmt6 Trpm4 Trub1 Tsc22d1 Tsc22d4 Tsku Tspan33 Tsr1 Tsr3 Tst Ttc38 Ttc7a Tufm Txlna Txndc11 Txndc5 Txnrd1 Tyk2
Tyw3 Uba5 Ubash3a Ube2e1 Ube2h Ubr2 Ubtd1 Ubtd2 Uchl3 Ugt2b34l1 Ulk2 Uri1 Usp25 Usp32 Usp38 Usp6nl Usp8 Utrn Vamp7 Vav2 Vdac2 Vegfa Vipas39 Vipr1 Vnn1
Vps28 Vps37b Vrk1 Vsig10 Wapl Wdfy1 Wdr12 Wdr18 Wdr46 Wfdc3 Whamm Wls Wrnip1 Wwp1 Xbp1 Xiap Xk Xpnpep2 Xpo7 Xrcc6 Xylt2 Yeats4 Yipf1 Yipf2 Ypel5
Zbtb18 Zbtb20 Zbtb44 Zbtb6 Zc3h15 Zcchc24 Zdhhc2 Zeb2 Zfand2b Zfas1 Zfp202 Zfp267 Zfp281 Zfp395 Zfp414 Zfp455l1 Zfp664 Zfp68 Zfp703 ZFP750 Zfp874b Zfyve1 Zhx2 Zkscan1 Zscan26
Zscan5b Zwilch Zyg11b

Gene list: 28d PAN
